Organism: Homo sapiens
Source: CM4AI KOLF21J CRISPRi Gene Perturbation Atlas, Harmonizome

Up-regulated genes (201):
OR51I2, KAT2B, STAP1, HLX, HBZ, RPGR, TMEM165, CNR1, GPR132, CMTM5, SPAG6, IRX4, ASB15, PTPN22, CEPT1, KHDC3L, GARIN4, ELAVL4, MMS22L, GOLGA6B, DUOX2, ARL5C, CATIP, XNDC1N, TF,
PRG2, CCDC30, PLPPR1, NOTUM, KCNV1, KDM5A, NEUROD4, ARHGAP5, GALNT3, OR2J3, RTN4RL1, SFTPB, RAI2, TAS2R3, PRR16, GATA5, TWIST1, BTBD6, CCK, LRRN4CL, MPIG6B, CXCR6, FUT6, TBR1, SACK1A,
AIPL1, PPFIBP1, SLC4A1, ZNF831, OR52N2, KLHL30, TRIM42, PLPP4, CR1L, FZD1, TEX13C, PLA1A, NDST4, ATOH7, ACAN, FATE1, TMEM86B, UPK3A, SLC15A1, CFAP97D2, GPR52, ADGRF5, TTC22, EVPLL, SLC28A2,
TAFAZZIN, GNAT1, CAGE1, RNF113B, CD19, CLEC4G, GPAT4, SNTN, NPAP1, CD151, CORO6, CNTNAP2, EFCAB12, ARHGAP27, SPATA3, TEP1, KLRF2, ROM1, TMDD1, BANF2, GPR85, ANGPTL3, ARL14EP, SLC12A3, STARD6,
TEX12, ITPKA, FHIP2B, SMIM8, DMRTC1B, PGA5, HELT, NPFFR1, OR2B6, NR1H4, SDR9C7, CERKL, CLMN, SIM2, NEUROG2, PIK3R6, VSIR, ZNF772, MAMDC4, ANKRD20A1, TRAF2, TG, UTS2, GXYLT1, OR52E5,
TDRD10, CYP3A4, MARS1, COXFA4L2, BTLA, ATAD2, LILRB3, NEU4, MAGED4, PNPLA6, SERTM2, TMEM225, C1orf141, WFDC9, LOC124903372, SLC25A41, THRSP, NPR3, SLURP2, TMPRSS13, SUN5, PRUNE2, MYL10, RBBP8NL, WEE2,
ARK2C, GPR142, OR2A1, DMRTA2, MEIS1, CHMP2A, APOL6, FAM3C, DMTN, SPEM1, SPATA2L, GNLY, SLC9C2, ARHGEF39, PTOV1, VAX2, ASCL1, HHLA2, COX7A2, TDRD6, CLEC3A, TMPRSS12, CTXND2, CRYBA1, XCR1,
LZTS2, ANGPTL5, TMEM88, MYOM2, APOBEC4, TOMT, IFIT1B, BIRC3, ANKRD17, ABCC3, GGT5, SLC22A9, TGIF2, SPATA31C2, TFAP4, TPK1, GSC2, MCM8, GRAP2, ZNF766, FGF10, UBQLNL, SPMIP1, PRG4, TEX38,
ERMAP

Silenced gene: FGD1
